Organism: Homo sapiens
Source: Harmonizome dataset CM4AI KOLF21J CRISPRi Gene Perturbation Atlas
Set type: gene perturbation
Association: gene-gene perturbation associations by differential expression of gene A following perturbation of gene B
Measurement: gene expression by RNA-seq

Increased expression (239):
FAM3D, SLC26A7, SERPINA11, PRICKLE4, CABP4, FABP1, MAGEA2, FGL1, DCAF4L1, PCDHB8, TMEM151A, NCF4, TREM1, FAM167B, FAM167A, PDILT, CFHR3, SIX1, TMPRSS11F, TMPRSS11A, NAPSA, CEMP1, LAX1, NR1H4, UCN,
FGD2, DDN, UMOD, OR10A6, MROH2B, GPR183, SMIM5, PSCA, TTLL2, FABP12, MEIKIN, CCDC38, S100A1, RFX6, B3GNT6, MS4A14, ZNF558, ABCG4, EPB42, WT1, GJB1, FFAR4, OLIG3, CEP295NL, GYPB,
PLXNB3, GPR21, SLC39A5, SUSD2, ACOT12, PRKAG3, LRTM3, PCARE, MARCHF10, HTD2, STYXL2, RIPOR1, ELFN2, PTH1R, GBP4, MGAT4D, PLN, FRG2C, DYNLT4, SPDYE9, CATSPERZ, SPMAP1, CSNK2A2IP, SPMIP10, SPMIP7,
TEKTL1, SPATA31H1, SMIM32, MCTS2, H4C14, CFAP276, H2BW2, SLC1A7, TMPRSS6, ADRB1, CCDC120, SLAMF1, SH3TC2, MIA, BHLHA9, TLR1, ZNF575, SCRT2, OR2AT4, TMEM233, ULBP1, TCF23, GSC, SBSN, GPX1,
HSH2D, HNF1A, LTF, ACE2, GDF9, TAS1R3, TRIP11, TIMD4, PTH, RBM44, WSCD2, BAIAP3, S100A14, BTNL2, CYP2C18, CYSLTR1, GOLGA6B, GOLGA6C, F2RL2, PKDREJ, CPA4, CAGE1, ENTPD3, KLHL6, HCRT,
RPA4, OLR1, GAGE10, NIM1K, CLIC3, APLNR, CNTF, ZNF703, CSTA, PCYOX1L, GPR12, C22orf42, DRD5, PCDHGA4, MRPS9, CFI, KRTAP3-1, SERPINB3, OPTC, CASQ2, GJB6, EOMES, TTC24, SLC17A3, CCDC172,
PLCD4, PRSS33, APBB1IP, ALOXE3, VWA7, COMP, TIPE2, TEX12, TBX1, MESP1, OCM, AMN, DLX3, MAGT1, DBH, CLCNKA, NR4A3, TRPM1, LEP, CNDP1, ITPKA, RNF223, EMC2, DNAH2, CLCNKB,
RNF148, NRG3, WNK4, STOML3, LANCL3, PPP1R3C, SLX1A, RHOD, TMPRSS13, HRG, MT1M, ECM1, GYS2, BLID, MYOZ2, AGR2, CALML6, SPRN, TOPAZ1, OR1B1, MAGEB17, CRYAA, CETP, FOLH1, POTEF,
CMPK2, SLC22A9, POU3F2, NUTM2B, WDFY4, CACNG2, TIGD1, FBXL13, CELF1, ANKS1A, FBXO9, TAFA4, EIF4E, TDRD3, KLHL1, CALHM2, NT5M, RIMKLB, AOC2, RAPGEF4, ATG4B, PON1, ACTB, IGFBP2, AOPEP,
DUSP19, INVS, YWHAE, OVGP1, NPY5R, CATSPERG, ST14, LRRC20, GYG2, LSMEM1, ADAP1, WFDC3, LRFN3, COG3

Decreased expression (92):
- ALKAL1 (ALK and LTK ligand 1)
- PPARA (peroxisome proliferator activated receptor alpha)
- TNNI1 (troponin I1, slow skeletal type)
- NCF1 (neutrophil cytosolic factor 1)
- SCARB2 (scavenger receptor class B member 2)
- PNCK (pregnancy up-regulated nonubiquitous CaM kinase)
- ETFB (electron transfer flavoprotein subunit beta)
- FBXW4 (F-box and WD repeat domain containing 4)
- KCNE2 (potassium voltage-gated channel subfamily E regulatory subunit 2)
- CR1 (complement C3b/C4b receptor 1 (Knops blood group))
- ZFP57 (ZFP57 zinc finger protein)
- RNASE1 (ribonuclease A family member 1, pancreatic)
- IRX4 (iroquois homeobox 4)
- C1orf54 (chromosome 1 open reading frame 54)
- NECAB2 (N-terminal EF-hand calcium binding protein 2)
- LOC112694756 (uncharaterized LOC112694756)
- HAO2 (hydroxyacid oxidase 2)
- YPEL4 (yippee like 4)
- SMTNL1 (smoothelin like 1)
- TXNRD2 (thioredoxin reductase 2)
- GDF3 (growth differentiation factor 3)
- SAMD15 (sterile alpha motif domain containing 15)
- SLC10A1 (solute carrier family 10 member 1)
- TGFBR3L (transforming growth factor beta receptor 3 like)
- LIPE (lipase E, hormone sensitive type)
- RS1 (retinoschisin 1)
- SOX2 (SRY-box transcription factor 2)
- KIF1B (kinesin family member 1B)
- CDH12 (cadherin 12)
- GNMT (glycine N-methyltransferase)
- FBXO31 (F-box protein 31)
- COL11A2 (collagen type XI alpha 2 chain)
- FBN3 (fibrillin 3)
- EFCAB9 (EF-hand calcium binding domain 9)
- PCDHGB1 (protocadherin gamma subfamily B, 1)
- TPPP2 (tubulin polymerization promoting protein family member 2)
- FBP1 (fructose-bisphosphatase 1)
- C20orf144 (chromosome 20 open reading frame 144)
- EPO (erythropoietin)
- BCAS1 (brain enriched myelin associated protein 1)
- MSMP (microseminoprotein, prostate associated)
- LIMCH1 (LIM and calponin homology domains 1)
- CD86 (CD86 molecule)
- ETV3L (ETS variant transcription factor 3 like)
- FCER1G (Fc epsilon receptor Ig)
- CFP (complement factor properdin)
- LRRC39 (leucine rich repeat containing 39)
- PDCD6 (programmed cell death 6)
- KRABD5 (KRAB domain containing 5)
- RAI1 (retinoic acid induced 1)
- CNMD (chondromodulin)
- METTL6 (methyltransferase 6, tRNA N3-cytidine)
- BTG3 (BTG anti-proliferation factor 3)
- TNNI3K (TNNI3 interacting kinase)
- KRCC1 (lysine rich coiled-coil 1)
- LARP1B (La ribonucleoprotein 1B)
- CACNA1G (calcium voltage-gated channel subunit alpha1 G)
- KSR2 (kinase suppressor of ras 2)
- ARRB1 (arrestin beta 1)
- COLGALT1 (collagen beta(1-O)galactosyltransferase 1)
- UTP20 (UTP20 small subunit processome component)
- ADAMTSL2 (ADAMTS like 2)
- SERF1A (small EDRK-rich factor 1A)
- TMCO1 (transmembrane and coiled-coil domains 1)
- GPRASP1 (G protein-coupled receptor associated sorting protein 1)
- SLC25A40 (solute carrier family 25 member 40)
- ACP5 (acid phosphatase 5, tartrate resistant)
- CTPS1 (CTP synthase 1)
- DRG2 (developmentally regulated GTP binding protein 2)
- UBE2J1 (ubiquitin conjugating enzyme E2 J1)
- GAS6 (growth arrest specific 6)
- ZBTB25 (zinc finger and BTB domain containing 25)
- RPS6KA4 (ribosomal protein S6 kinase A4)
- CCT8 (chaperonin containing TCP1 subunit 8)
- SPSB1 (splA/ryanodine receptor domain and SOCS box containing 1)
- ARFIP2 (ARF interacting protein 2)
- DLG1 (discs large MAGUK scaffold protein 1)
- ERLIN1 (ER lipid raft associated 1)
- BEST1 (bestrophin 1)
- NLRC5 (NLR family CARD domain containing 5)
- HIPK4 (homeodomain interacting protein kinase 4)
- ELOVL5 (ELOVL fatty acid elongase 5)
- PHC2 (polyhomeotic homolog 2)
- SLC25A43 (solute carrier family 25 member 43)
- ZNF608 (zinc finger protein 608)
- PAFAH2 (platelet activating factor acetylhydrolase 2)
- ING1 (inhibitor of growth family member 1)
- MSH6 (mutS homolog 6)
- SPACA9 (sperm acrosome associated 9)
- VSTM2B (V-set and transmembrane domain containing 2B)
- DUS1L (dihydrouridine synthase 1 like)
- ZNF550 (zinc finger protein 550)

Gene list: ACSL1
acyl-CoA synthetase long-chain family member 1. The protein encoded by this gene is an isozyme of the long-chain fatty-acid-coenzyme A ligase family. Although differing in substrate specificity, subcellular localization, and tissue distribution, all isozymes of this family convert free long-chain fatty acids into fatty acyl-CoA esters, and thereby play a key role in lipid biosynthesis and fatty acid degradation. Several transcript variants encoding different isoforms have been found for this gene. [provided by RefSeq, Nov 2013] (NCBI Entrez Gene Database, 2180)
